# Warfarin-0.25 mg/kg in CMC-Rat-Liver-1d

Organism: Rattus norvegicus
Source: Enrichr library DrugMatrix
Set type: genes differentially expressed in rat or human cells and tissues after a compound
Resource: https://ntp.niehs.nih.gov/drugmatrix/

Up-regulated or higher (296):
Ldha, Tst, Mtarc1, Slc27a2, Tor1a, Dio1, Jade1, Itih3, Enpp2, Washc3, Sult1e1, Acox2, Dpyd, Rpsa, Tnf, Cyp1a2, Haus1, Psma2, Cdc50a, Bet1, Rpl10, Plg, Pon1, Pdcd6, C4bpa,
Mgat3, Eif4a1, Hao2, Sult2a1, Apoc1, Nsun2, Fcgrt, Napa, Dpys, Selenop, Commd6, Ube2b, Gsta2, Eif2s2, Srsf5, Vdac2, Mag, Cul3, Acaa2, Cela1, Sert1, Cdo1, Slc66a2, Swi5, Uxt,
Pfdn5, Ibsp, Urah, Yipf1, Cbs, Eef2, Klkb1, Abhd2, Polg, Fzd2, Grhpr, Wbp2, Ttn, Copa, Dnaja2, Erlin1, Eef1b2, Rad23b, Gjb1, Tm4sf4, Mgat1, Hsd17b2, Ciao2a, Selenow, Timm8a1,
Pdia3, Prkd3, Slc40a1, Mgat4b, Sigmar1, Vtn, Arl1, Cyp2a2, Lipc, Rps11, Mrpl53, Cib1, Popdc2, Sc5d, Glul, Gch1, Upb1, Ran, Fkbp11, Cpt1a, Slc38a3, Mrps35, Grn, Cxcl1, Tmem14c,
Nrbp2, Hspe1, Rps10, Psmb4, Decr1, RGD1565157, Nubp1, Sec23b, Acaa1b, Apoa5, Ang, Kmt2b, Acadm, Arf4, Mrpl30, Ppcs, Apoa1, Alad, Tmem126a, Acta2, Grpel1, Sf3b2, Sdf2l1, Hprt1, Hspa8,
C18h18orf32, Bsg, Rida, Psmd4, Pbld1, Rpl21, Dgat2, Acat1, Rcl1, Sephs2, Dars1, Mrpl41, Arl6ip5, Hspb8, Rbm8a, Nme1, Ldhal1, Serpind1, Smad5, Id3, Mrpl32, Uox, Cdv3l1, Mgmt, C4bpb,
Rpl32, Ssr2, Baat, Tpt1, Selenof, Nr0b2, Inpp5d, Gckr, Wfdc2, Timm10, Cyb5a, Apoa2, Mrpl11, Fahd2a, Rrbp1, Mrpl16, RGD1309362, Txndc12, Araf, Skic8, Eif2s1, Rps20, Bach1, Nifk, Prph,
Ppa1, Csad, Txndc15, Pck1, Rps3a, Mat1a, Map2k5, Cyp51, Tmem135, Cox7b, Lcat, Tm9sf2, Sdf4, Alb, Cfi, Chst10, Ubl3, Psmb3, Cyp2e1, Pgrmc1, Cmbl, Cstb, Rnf130, Pabir1, Cideb,
Lmbrd1, Mrps12, F10, Hexa, Fabp1, Ttc1, Hacl1, Serpina3n, Fetub, Psmc1, Dcxr, Yipf5, Ak2, Hal, Vps29, Anpep, Fam162a, Sparc, Rbis, Nlgn2, Copb2, Exosc5, C9, Cyp17a1, Apoe,
Sds, Kcnt1, Agxt2, Scarb1, Amfr, Amacr, Bola1, Atp6v0b, Tars1, Bag3, Pop5, Polr2i, Btf3, Slpi, S100a16, Proc, Mrps23, Naxd, Rps6, Cp, Cd302, Retsat, Rpl6, Rdh11, Cox7a2l,
Wdr11, Psma6, Pdia5, Rab5if, Manf, Fads2, Fbp1, Adi1, Ubl4a, Tbca, Oas1k, Nr1i2, Creg1, Tsc22d1, Hsd17b10, Slc22a1, Itpr3, Npm1, Rps17, Msrb1, Sar1b, Gadd45a, Hadh, Dohh, Kdelr1,
Fgb, Acsl1, Rdh16, Atp5mc3, Apcs, Anapc11, Actl6a, Hp, Pigr, Ltap1, Hmga2, RT1-Da, Cdh1, Cyp4f6, Azgp1, Psma4, Asgr2, Mterf4, Babam2, Serpina3m, Acadl

Down-regulated or lower (304):
Myh9, Use1, HSD3B, Ammecr1l, Tubb4b, Abi1, Fasn, Haao, Ppp1r3c, HIAT1, Tsen34, Prodh2, Sult1a1, Slc39a4, Ttc13, Mmp2, Cd14, Tln2, Ccdc126, Gstm1, Gsta3, Rpl39, Mrps16, Ugt2b15, Pklr, Cyp7a1,
Aldh3a2, Fdft1, Litaf, Dmgdh, Pyroxd2, Ahcy, Adora3, Lypla2, Pnp, Slc25a30, Ca3, Dnajc15, Acly, Shfl, Bkgd, Cisd3, Ces1e, Eif5, Aadac, Auh, Cisd1, Immt, Osgin1, Irf2bpl, Sptbn1,
RGD1564906, Mrps5, Tent2, Nme2, Gclm, Gnmt, Irak1, Nr1h4, Dynlt3, Mtarc2, Scn4a, Mgst1, Septin9, Cyp2c22, Gfm1, Hsd17b6, Ccl6, Steap3, Slc38a2, Rnf10, Lsm5, Ddc, Serpina10, Adh1c, Itih4,
Insig2, Cxcl12, Rnf19a, Tsku, Degs1, Nupr1, Stmn1, Zfand6, Inhbe, G6pc1, Pgk1, Lgals8, Tuba1b, Mrpl28, Cth, Dpp4, Bcap31, Srd5a1, Lamp1, Urod, Serpina3c, Maob, Ip6k1, Churc1, Crot,
Serpini2, Suclg1, Micos10, Cope, Havcr1, Klc4, Rab38, Tcp1, Akr1a1, Pccb, Mpnd, Fgf9, C1s, Tubb5, Akap4, Cpb2, Rack1, Nae1, Plpp3, Tmem218, Gabarap, Furin, Uqcrh, Rnd2, Pgam1,
Glod5, Eci3, Reep6, Dync1i2, Otc, Acp2, Cyp3a18, Icam1, Gstt3, Lrp1, Dstn, Hspa5, Mbl1, Uqcrc2, Msmo1, Abhd8, Abcb11, Pitpnb, Asic3, Cpq, Plin3, Calm3, Akr7a3, Acss2, Hrg,
Depp1, Taldo1, Aifm1, Clcc1, Laptm4b, Ndufb8, Atp5f1d, Rnase4, Pon2, Gls2, Ethe1, Akr1d1, Dusp11, Prdx1, Plcg1, Nptxr, Serping1, Diaph1, Pecr, Flna, Tmpo, Ei24, Perp, Cxcl9, Rpl29,
Slc37a4, Cdip1, Slco2b1, Nipsnap1, Mrfap1, Cyp2c6, Pnrc1, Gck, Pxmp2, Mat2b, Psmd2, Rfc1, Zfp36l1, Fmo5, Enpp3, Fth1, Wsb2, Gc, Ndufs7, Thap3, C2, Rps8, P4hb, Dlat, Vkorc1,
C1qbp, Pcca, Ugp2, Stau1, Atp5mf, Ephx1, C5h1orf210, Pmpca, Comt, Atp5pb, Gpm6a, Ces1c, Sod2, Fmc1, Arhgef19, Bckdhb, Clu, C1galt1c1, Pdia4, Ghdc, Fbxo7, Tacr1, Atp5po, Tmem176a, Dmap1,
Emc10, Ankrd13c, Dus1l, Pmvk, RGD1561181, Papss2, Ebpl, Ncln, Tmem223, CES5, Smpd1, Papolb, Inmt, Gchfr, Shmt2, Prodh1, Lman1, Fads1, Pgap6, Anapc5, Sumo3, Acad8, Dram2, Pxmp4, Bri3,
Mxd4, Rpl23, Ftcd, Tmem205, Copz1, C1qb, Psme1, Rps15, Cyp2f4, Hhex, Tmed10, Me1, Dapk1, Atp6ap2, Nrep, Rcbtb2, Adtrp, Stard10, Mif, Scp2, C1qc, Hmgn1, UGT1A6, Dnaaf9, Prelid1,
Pdlim1, Dhtkd1, Smim14, Psmb7, Carhsp1, Akr1c14, Sdhb, Lamp2, Spc24, Skap2, Avpr1a, SULT1C1, Cept1, Hmgb1, Rmnd5a, Stac3, Cyp2c11, Clpx, Nnt, Manba, Ywhah, Acox1, Ebp, Cops9, Pemt,
Hsd3b7, Tgoln2, Rfk
